Organism: Homo sapiens
Source: Harmonizome dataset LINCS L1000 CMAP Signatures of Differentially Expressed Genes for Small Molecules
Set type: small molecule perturbation
Association: gene-small molecule associations by differential expression of gene following small molecule perturbation
Measurement: gene expression by L1000 assay

Increased expression (36):
1060P11.3, AQP3, ATF3, BAG3, CH25H, CHORDC1, DNAJB1, DUSP2, EGR1, EGR2, EGR3, HBD, HMOX1, HSPA1A, HSPA6, HSPH1, IER2, IFI30, KLF4, MAFB, MAFF, NR4A2, PACSIN3, PHLDA2, PLBD1,
PLIN2, RGS1, SERPINI1, SFN, SLCO4A1, STC1, TOB1, TPBG, TRIP6, VCAM1, ZFP36

Decreased expression (18):
PLA2G2A THBS1 ADRB2 SORL1 CXCL2 FST ST3GAL6 SPARC SCARB2 PDGFD POSTN GATA6 MT1E LTBP2 P3H2 IGFBP6 FLRT2 PSIP1

Gene list: BRD-A24396574_celastrol_BT20_3_h_3.33_um
